Set: estradiol GSE43702 mcf7:203
Species: Homo sapiens
Database: Enrichr library MCF7 Perturbations from GEO
Study: GSE43702
Set type: genes differentially expressed in MCF7 cells after a perturbation
Resource: http://www.ncbi.nlm.nih.gov/geo/

Up-regulated or higher (299):
KIF24, WDCP, STIL, NDUFB6, BTG3, SLC47A1, FKBP4, MTHFD2, CENPL, ACTR3, SLC24A3, SPAG5, CENPW, SPDL1, CEP85, CHEK1, H2BC9, UTP18, MELK, CA2, KIF4A, UGCG, PSMD14, CA12, GMNN,
GREB1, LRP8, TMEM237, FBXO5, SPC25, MCM4, HAUS8, DEPTOR, BMP5, ATAD2, TFDP1, KRT16, PKIB, NRAS, LMNB1, SLC25A19, RECQL4, GAL, NUP205, TIPARP, IGSF1, TGFA, BNIP3, CHAF1A, ZBTB11,
NT5C2, RGS22, HASPIN, LPCAT1, HEY2, NEMP1, MYB, DHRS2, IQCC, COQ2, MAD2L1, BRI3BP, HOMER3, ANP32A, HIGD1A, SLC6A18, EXOSC3, ACTL6A, MREG, TPD52L1, RRM2, TUBB2A, NDUFAF2, F11R, RUMY4,
GGCT, FHL1, MRPL19, RET, MAFB, E2F7, HPRT1, CXCL12, EXO1, NOLC1, DCUN1D3, GNG4, FKBP5, TMEM167A, RFWD3, ANPEP, RAB31, OLFM1, TFPI2, HJURP, YBX1, ACAT2, UBE2T, SGK3, PRRX2,
GPR68, NAB2, CAV1, RPS7, MTHFD1L, KPNA2, IRX1, S100A14, PCP4, AK4, DENND2A, SYBU, SH3RF2, RPL36A, KIF2C, PES1, SPOCK1, EZH2, PRKCQ, CCN5, MRM2, NCAPD3, TSLIG3A, LRIG1, IGFBP4,
LSM6, MGP, SGO1, CKLF, ITPRID2, WSB2, CADM1, PRC1, SKA3, GINS4, SERPINA5, CHD5, ZNF185, PA2G4, HNRNPA3P1, ISG20, SLC7A5, DHFR, SLC27A5, HMCN1, HERC5, DTL, MND1, TICRR, PDCD5,
AURKA, RPP40, EGR3, TRIP13, KLHL27, TUBA4A, POLA2, GALNT4, HACD2, MCM6, MOB1A, ADI1, FANCI, SGK1, TYMS, DSCC1, RAMP3, TPM3P9, ZDHHC22, CYP51A1, CALCR, MASTL, L3HYPDH, TIPIN, NOP56,
SNORD36A, KIF21A, SYTL4, POP1, PSMC3, FIRRM, ICMT, RERG, SEMA3C, PTMA, DPYSL4, LDLRAD3, NCAPH, ANKRD33, CYP24A1, CASP6, TUBB6, BOK, SLC22A5, PLAC1, SAP30, TIMELESS, RRM1, PPM1D, HCK,
AHSA1, HSPB8, RBP7, B4GALNT1, CHCHD3, DCLRE1B, CLTC, CDH1, MCTS1, SOX3, PRIM1, YWHAG, DHTKD1, GLA, FDPS, KCNT1, BRCA1, BARD1, FKBPL, CWF19L1, PGK1, MTHFD1, PGR, HS3ST3A1, SERPINA3,
MYO10, RCSD1, PPP2R2A, EME1, CYP26B1, DSN1, SLC22A4, HMGB2, TMEM26, KRT16P2, SLBP, TMEM164, CAV2, CELSR2, FOS, XPO5, PIGU, CDC25A, CARS2, RNF145, SLC25A15, AGR2, RAD54L, SYNDIG1, HNRNPA1P10,
LRRC59, P4HA2, STRAP, HSPA8, MSANTD3, HNRNPA1P33, IL17RB, SFXN2, ARHGAP36, RBBP7, SNORD36C, RAPGEFL1, TOMM5, TFF2, CDH26, PRSS23, TUBA3D, CENPH, AGR3, MRPL16, CDC45, CHAF1B, POC1B, SULF2, CTPS1,
ANLN, DARS2, GINS3, ZSCAN29, CKAP2L, NOP14, KLF4, FANCC, CBX1, ANXA2P1, MCM10, CORO1C, LAPTM4A, PBK, FEN1, CBX5, HNRNPA3, PTGES, NR2C2AP, LDHA, CDK1, ZBED8, TTF2, PPIB

Down-regulated or lower (301):
ABCA1, ABCC3, ABHD11, ABTB1, ACADS, ACKR3, ACSS1, ADM, AKR1C3, ALKBH7, ANG, ANKRD50, ANXA9, APOBEC3B, APOD, ARPIN, ASAP3, ATP2B1-AS1, ATP2C2, BAMBI, BCAS1, BCAS3, BCL2L1, BCL3, BHLHE40,
BIK, BPIFB1, BTG2, CA5B, CAB39L, CALCOCO1, CAMK2N1, CAPN13, CAPN5, CAPN9, CBX6, CCDC120, CCN2, CDC42EP3, CDK6, CEBPD, CENATAC, CEP70, CFAP410, CIRBP, CLDN15, CLDN7, CLIC3, COBLL1, COL9A2,
CPEB4, CRACR2B, CREB3L2, CREBRF, CRISPLD2, CRY2, CSRNP1, CTNND2, CYB5D2, CYP1A1, CYP2E1, CYP2J2, CYSRT1, DAB2, DBP, DDIT4, DHRS3, DIO1, DLL1, DNAJC30, DOCK8, DOCK8-AS1, DRAM1, DUSP1, DUSP8,
ECH1, ECHDC2, EFCAB3, EFNA1, EGR2, EIF3F, ELF3, EPAS1, EPB41L4A-AS2, EPB41L5, EPHA2, FAM107B, FAM110A, FAM110B, FAM167A, FAM170B, FAM174B, FAM43A, FAM89B, FBXL15, FGD3, FOSB, FOXD2, FRAS1, FRS3,
FZD2, GABBR2, GATA2, GDF15, GMIP, GNE, GOLT1A, GPR160, GPR37, GRAMD1A, GRHL3, GRIN3B, GRN, GSTM3, GSTT1, H1-2, H2AC17, H2AC18, H2AC20, H2AC25, H2AC6, H2AC8, H2BC12, H2BC18, H2BC21,
H2BC5, H2BC8, H3C10, H3C11, H3C4, H3C7, H4C14, H4C8, HBEGF, HELZ2, HES1, HEY1, HLA-DMA, HOXA5, HSD17B11, HSH2D, ID1, ID3, IFT140, IGFBP3, INO80B, IQCN, IRF2BPL, IRF9, JUNB,
KIAA0513, KLF2, KLHL24, KLHL35, LDOC1, LETMD1, LIMA1, LINC02875, LINC02913, LMCD1, LPXN, LRP10, LRRC56, MAF1, MAP3K8, MEF2D, METTL25B, METTL27, MIDN, MST1, MSX2, MT1X, MUCL1, MXD4, MYL5,
MYO1B, NBEA, NCKAP5L, NCOA7, NECTIN3, NEU1, NFAM1, NINJ1, NTN4, NUDT13, OCEL1, OPTN, OSBPL7, OTUD3, P2RX4, PACS1, PCF11, PCGF2, PCMTD1, PDLIM1, PFKFB3, PHACTR2, PIK3C2B, PIK3IP1, PITPNM1,
PLA2G10, PLLP, PMEL, PNCK, PNISR, PNPLA2, PNPLA6, PNPLA7, PPFIBP2, PPP3CA-DT, PRICKLE1, PSCA, PTMS, RAB26, RAP1GAP, RASD1, REEP5, RGCC, RGL1, RGS16, RGS2, RHBDF1, RIPK4, RND3, RNF144B,
RPL28, RPRM, S100A16, S100P, S1PR3, SALL4, SAT1, SCAND1, SCNN1A, SELENBP1, SERPINB1, SH3BGRL2, SH3BP4, SH3GLB2, SIK1, SLC15A3, SLC29A3, SLC2A6, SLC30A1, SLC31A2, SLC35C1, SMAGP, SNAI2, SOCS2, SOX9,
SP2, SPIRE2, SPRY1, ST3GAL1, ST3GAL4, STARD10, STAT2, SUN2, SYTL1, TBC1D2, TFPI, TGFB2, TGFB3, TGFBI, THBS3, THNSL2, TIMP3, TINF2, TM4SF1, TMC4, TMEM105, TMEM150A, TMEM91, TMPRSS2, TNFRSF21,
TNS3, TP53INP1, TRAK1, TRIB1, TSC22D3, TSKU, TUFT1, UBXN6, UNC93B1, UPK1A, UPK2, VAMP2, VAMP5, VPS51, VPS9D1, XRN1, YPEL3, ZDHHC8, ZFPM1, ZNF10, ZNF296, ZNF433, ZNF467, ZNF524, ZNF581,
ZNF750
